Organism: Homo sapiens
Source: Enrichr library LINCS L1000 Chem Pert
Set type: genes differentially expressed after treatment with a drug or compound
Resource: https://clue.io/

Up-regulated or higher (44):
ADCY9 ADH5 AKAP13 ALDOB AMDHD2 AMT AMZ2 ANXA2P1 APBB2 B3GALT1 BAG4 BID BNC2 C2orf68 CAPRIN1 CASKIN2 CD209 CD47 CDHR1 CEP85 CFAP68 CHN2 CLN3 CTNNAL1 CTSE
EP300 ERAP1 ERGIC3 ERLIN1 IGF1R IGHM INTS3 IPO9 ITGA2 KANSL1L MISP PAIP1 PROS1 PTK2B PWP1 RPAP1 SMC1A SYNGR3 USP14

Down-regulated or lower (24):
- HFE (homeostatic iron regulator)
- COX7C (cytochrome c oxidase subunit 7C)
- NR0B1 (nuclear receptor subfamily 0 group B member 1)
- CTBP2 (C-terminal binding protein 2)
- PDIA6 (protein disulfide isomerase family A member 6)
- FAM193A (family with sequence similarity 193 member A)
- SMARCC1 (SWI/SNF related BAF chromatin remodeling complex subunit C1)
- IKBKB (inhibitor of nuclear factor kappa B kinase subunit beta)
- PAK4 (p21 (RAC1) activated kinase 4)
- HLA-DMA (major histocompatibility complex, class II, DM alpha)
- ATP6V0A2 (ATPase H+ transporting V0 subunit a2)
- IGFBP2 (insulin like growth factor binding protein 2)
- IGFBP1 (insulin like growth factor binding protein 1)
- NET1 (neuroepithelial cell transforming 1)
- ADRB2 (adrenoceptor beta 2)
- CMA1 (chymase 1)
- ARL6IP4 (ARF like GTPase 6 interacting protein 4)
- COL2A1 (collagen type II alpha 1 chain)
- NR0B2 (nuclear receptor subfamily 0 group B member 2)
- BEX4 (brain expressed X-linked 4)
- ATP2B4 (ATPase plasma membrane Ca2+ transporting 4)
- DNASE2 (deoxyribonuclease 2, lysosomal)
- EXT2 (exostosin glycosyltransferase 2)
- EPN2 (epsin 2)

Gene set: CPC006 MCF7 24H-nsc 95397-10.0
